PDPK1 knockdown 96h HEPG2
Homo sapiens, Enrichr library L1000 Kinase and GPCR Perturbations

Set type: genes differentially expressed after knockdown, knockout, mutation or overexpression of the named gene
Resource: https://clue.io/

Up-regulated or higher (300):
PMS2P4, AVPR1A, BBOX1, ULK4, FBXW10B, ATP8A2, GOLGA2P5, OR1E1, WRNIP1, TYROBP, DDN, OPRPN, NEU3, TGFB2, PRKCE, KCNB2, SLC13A4, HSD3B1, PYGO1, GABRA4, MYO7B, FLJ11292, LIPA, MAPK8IP1, CHD2,
DCTN1, OR7E19P, LLPH, TCP10L, TRIM22, LOC220077, ACSBG1, PDE5A, OCLM, OR7A17, TTLL5, ANKRD53, STXBP1, OR2S2, NF1, MC2R, EN2, METAP2, INSL3, ARVCF, OR7E47P, MAP2K5, SMAD3, ONECUT2, SLC12A4,
MARCHF6, THRA, SYNGR4, LRRC59, LSM6, BTN2A3P, RAPGEF5, RPL7, MC3R, CARD9, TREX2, LOC100507164, OR1G1, SARDH, CACNA1I, GRIP2, GPR88, GPR68, CENPQ, MASP2, E4F1, TRPC3, SCAND2P, MYO3A, FKBPL,
PELI2, SCAPER, H3C12, MTSS2, CCDC59, PNN, CRHR2, CTIF, CADPS, EDN2, EPS8L1, INTS3, SLC27A2, MED12, ALMS1, LINC00342, POLE, SIN3B, CDS2, KLF17P1, ADCY2, DCHS2, YTHDF1, ADAMTS12, P2RX2,
TTLL12, APOL5, CCL27, ATXN8OS, KIAA1654, SNX13, SLCO1A2, GNAO1, ME3, GPR173, IL9R, MED25, DNAI1, SPTB, NALF2, IPO7, RASGRP2, PDGFB, PADI3, PVT1, DLGAP2, SPTLC3, OR10H3, EPS15L1, DENND4B,
MCF2, ACSL6, H4C7, TUB, HR, CNTNAP3B, PRKX, ODAD2, H2AX, PLSCR2, ABCC6, PPY2P, SHISAL1, IL3, MAST1, FAM182B, PDPR, H3C3, FAM186A, MASP1, RBM34, LILRA1, SAA3P, CDC7, MAP3K11,
ASTN2, TUBB7P, TBR1, NBN, ERBB3, PLPPR3, TTPA, EFCAB6, NGDN, IKZF1, LCOR, ZNF155, PDE6H, PAN2, SCN8A, SPTBN5, MYH15, FFAR3, HDLBP, NCR1, ZNF814, LMTK2, HNRNPDL, RALGDS, PABPN1,
MERTK, PHC3, SLC19A4P, TRAPPC10, ISYNA1, PPP1R37, QTGAL, KCNA1, AHDC1, DNAI4, MTRF1L, ZCWPW1, GP6, SPN, PRKACA, COMT, LOC100131825, TMEM97, BIRC7, DGLUCY, GAS8-AS1, PFKFB1, OPN1SW, ACADSB, WSCD2,
MEOX2, FAM215A, MYT1, ZNF205-AS1, DRC8, NEK11, HCG9, ACSL3, CCDC121, KCNAB2, FBL, GJB4, NPC1, CHRNA4, TRAPPC6A, ID2, BRS3, ASIC1, LGI1, RCVRN, GPR75, RUNX1, OR5I1, PLEK, GRM1,
ZNF440, BIRC3, SOX1, WDR47, IFNA21, NUP50, APBA1, CDC14A, KIF1A, CHAT, SEC23A, SLC25A14, CDH8, SCN10A, SOX2, IGSF6, PCDHA6, CACNA1C, CIB2, ETFB, CPT2, PDE6A, GRIK1, TBX4, CST8,
CACNA2D3, SACK1E, PRY, RAB11B, TRHR, LOC647070, SRSF11, BHMT, KLHL35, KCNC1, ARHGAP25, KRT83, ATPAF2, CDK20, TSNAXIP1, ITSN1, LAMB4, URB1, ERN1, TFCP2L1, DCAF13, RBM28, CIITA, WIZ, ITSN2,
HOXA7, CAMK1G, H2BC15, RIBC2, ASMT, AKR1C4, NTN1, FBXL18, PAX3, GPR3, KLHL2, GRHPR, SENP6, KRTAP1-3, DUSP26, RFPL1S, CCDC33, MBL1P, FLJ11710, NSUN5P1, PLD1, RPL23AP7, FGFR2, VPS50, ECPAS

Down-regulated or lower (300):
CADM4 SVIL TMEM209 PPP1CA POGLUT1 OR12D2 MUC3A CNIH1 HEXA OSBPL11 SCAMP3 IFNA6 BRD7P3 ADCY3 F12 G6PC3 RPS7 GUCA1B GSTT2 ABCA12 UPK1A FOSL1 DKK2 ATOSB IGLL3P
KRT38 EDA SOX4 UPK3A ZCCHC14 PRMT8 ST8SIA2 NPTXR MRPL52 DAP3 NME1 CCL25 GPATCH4 ENTPD2 PTBP1 CALU TMEM184B GJB3 ID2B ZNF45 PLPPR2 HFE CNOT4 GCNT2 SLC11A2
IGKV3-20 LBR TACSTD2 RPS16 NTN3 APOBEC1 EMC1 TYRO3 CDC25A TMEM39B SENP2 JADE2 ALKBH1 ARHGEF7 ANKRD26 BPNT2 EML1 ELK3 ARHGEF18 TEP1 SNX11 GPSM3 USP6NL YBX3 RRP9
JRK KCNH2 TMEM50A HSF2BP MS4A5 VPS4A DES UBE3C KSR1 ZFHX2 ITK NDST1 OSGEPL1 GALK1 TINF2 CSNK1A1 BIRC5 PPIB SPHK1 RPL8 CHRNB1 CLDN9 IFNG SNX1 VAPB
BOK ARID3A MSANTD2 THYN1 PCBD1 PEX16 NIF3L1 EHD3 HELZ EPHB4 RAB22A RPL7A KIAA1661 ORC5 NFKBIE ADRB3 TBL3 MFSD12 AVPR2 DCP1A ZC4H2 TTC17 PEAK1 DNAJC3 CABP2
SLC9A6 KLC2 DOCK6 PRKRIP1 PCMT1 LSM4 IRS2 CHMP4A TFAP4 CUBN VSX1 ANXA7 PPIH GOSR2 UTP20 SSTR1 SRSF9 LUC7L DAG1 ZNF274 SLC35F2 ADGRA2 NPEPL1 OXA1L ZNF200
PPCS PYGM SMO YARS1 COX8A MAGEL2 NIPA2 GRB10 SLC26A1 PRKCA TLE6 VOPP1 CLCC1 S100A4 SPG21 ARHGEF10 NUP107 SYT13 BCL9 TASOR2 SAR1A TRMO ARHGEF5 E2F6 RCAN3
RORB COG7 HOXD9 LRRC14 AURKAIP1 NRF1 COA1 MLLT10 PDIA4 SUPT20H ATG9A GRAP GREB1L SEC13 PDCL LEF1 TMX1 FOXL1 HEG1 CD38 APOBEC3C TPO MAF SH3PXD2A EVL
CEBPB CHST10 AURKA ITGB4 TARDBP ZIC4 RNF146 NXF1 ROS1 MRM1 ADGRE5 PIGN CENPA PCYT1B UCP3 CUL5 HTR1D POLDIP3 ZNF282 HSP90B1 YES1 TICAM1 FAM86C1P PIGC ADAM19
RAP1B SERINC1 RFXAP NXF2 POP1 RPL29 ZNF510 BRMS1 BLK ANP32B CYP11B2 BORCS8 C8orf44 BRD8 SMAD9 ULBP2 DNAJC16 H2BC3 OTOR ARHGAP24 KLHL20 METTL9 INCENP ATP7A SFI1
TMED9 TMED3 ECE2 STX16 GRAP2 VIM RPL11 NES B4GALT1 MON2 MFAP3 CKAP4 MTCL2 DCAKD PDE3B NDUFB7 GMPPB CRYAA OR2H2 CCDC28B SRP54 AEN KIR2DS2 PEX3 SYNCRIP
IGLJ3 MBTPS2 GPR18 RPLP1 AOC4P ASXL1 RAI1 CDK13 TLCD3A GUSBP11 MANF MPP1 SEL1L HLA-DOA PUS7L NCLN PFN1 REV3L CCT2 ARMC7 THOP1 GTSE1 NEUROD4 SS18 SLC7A7
